# BRD-K82216340_medroxyprogesterone 17-acetate_A549_6.0_h_10.0_um

Organism: Homo sapiens
Source: Harmonizome dataset LINCS L1000 CMAP Signatures of Differentially Expressed Genes for Small Molecules
Set type: small molecule perturbation
Association: gene-small molecule associations by differential expression of gene following small molecule perturbation
Measurement: gene expression by L1000 assay

Increased expression (36):
PRKCD HMGCS1 FOSB KLF2 RCAN2 FKBP5 TSC22D3 FAM107A PER1 KLF9 CYB5A NR4A1 RGS2 SERPINE1 ACSL1 DDIT4 ZBTB16 GLUL 1060P11.3 PCSK6 SERPINF1 ACTR2 EFHD1 DUSP1 CSTA
IRS2 VSIG4 PDK4 HPGD TNFAIP3 GADD45B APOLD1 ZFP36 NFKBIA GLRX TXNIP

Decreased expression (40):
- ALDH1A2 (aldehyde dehydrogenase 1 family member A2)
- ALOX5 (arachidonate 5-lipoxygenase)
- CBR3 (carbonyl reductase 3)
- CCL2 (C-C motif chemokine ligand 2)
- CHI3L1 (chitinase 3 like 1)
- CYP1B1 (cytochrome P450 family 1 subfamily B member 1)
- ETV5 (ETS variant transcription factor 5)
- FOSL1 (FOS like 1, AP-1 transcription factor subunit)
- GBP2 (guanylate binding protein 2)
- GMPR (guanosine monophosphate reductase)
- GPR137B (G protein-coupled receptor 137B)
- HERC5 (HECT and RLD domain containing E3 ubiquitin protein ligase 5)
- ID2 (inhibitor of DNA binding 2)
- ID4 (inhibitor of DNA binding 4)
- IER3 (immediate early response 3)
- IGFBP3 (insulin like growth factor binding protein 3)
- KIF14 (kinesin family member 14)
- LY75 (lymphocyte antigen 75)
- LYPD1 (LY6/PLAUR domain containing 1)
- MARCHF8 (membrane associated ring-CH-type finger 8)
- MATN2 (matrilin 2)
- MID1 (midline 1)
- MMP12 (matrix metallopeptidase 12)
- NLGN4X (neuroligin 4 X-linked)
- OLFM4 (olfactomedin 4)
- PHLDA1 (pleckstrin homology like domain family A member 1)
- PRKCA (protein kinase C alpha)
- PTN (pleiotrophin)
- RBP1 (retinol binding protein 1)
- REG1B (regenerating family member 1 beta)
- RPL39L (ribosomal protein L39 like)
- SERPINB9 (serpin family B member 9)
- SLC25A37 (solute carrier family 25 member 37)
- SLC7A11 (solute carrier family 7 member 11)
- SMAD3 (SMAD family member 3)
- SNCAIP (synuclein alpha interacting protein)
- TANK (TRAF family member associated NFKB activator)
- TGM2 (transglutaminase 2)
- TRIB2 (tribbles pseudokinase 2)
- ZBTB20 (zinc finger and BTB domain containing 20)
